# NEK8

Organism: Homo sapiens
Source: CM4AI KOLF21J CRISPRi Gene Perturbation Atlas, Harmonizome

Up-regulated genes (280):
TYR SCNN1D MS4A18 ARGFX TMIGD3 MAGI2 SLC7A3 DCST1 P2RY11 NEDD4L AVPR1B NOX3 MFAP3L PLEKHG7 BRDT TEX12 SCRT1 GNAO1 FOXP2 GPR68 VWA5A RHCG GSC SLC23A3 PCDHGA4
KANSL3 CDH17 OTOS COA4 MUC22 CRYGA ENTPD7 ADAMDEC1 CDC20B CYP27B1 CCNB3 FAM216A C5orf24 CRB1 ONECUT2 FGF8 NEU4 PRR35 TARDBP CDHR5 KLRF1 CCN5 LRRC63 AIPL1 TUBB6
KLF1 TMPRSS7 TRPV5 IRF5 CTSK SCN2B CD274 ARF1 HMX3 DUSP8 COX7B2 ZG16B SPHKAP SLC34A2 APOA1 FNDC8 CDH19 REXO4 NPFF SGO1 GINS1 LAMP1 RASA4 SLC2A13 SMYD2
SPOCD1 ABCA10 AFDN C2orf66 MAOB GPC2 ERFL CEACAM20 WSCD2 NXPH4 CCZ1 NUP54 PCDHA4 ZAR1 ZNF280A USP30 CD300LF PRB2 GNAT1 GPR26 PSMA4 ASIC4 SERPINC1 S100A4 C11orf91
PGA3 ERVW-1 GABRB1 NT5C1B DUSP9 XKR3 RIIAD1 GFRA3 GCSAML TMC2 FKBP4 MAOA ESRP2 PRDM6 GPR15LG HOXB2 SLITRK4 DIRAS2 LY6G5C GATA2 SLC46A2 H1-2 MYH7B CD33 SEC16A
CHAD PRSS33 PDE1B FZD1 FABP9 TCHH RORC CFAP99 CADM2 EXOC3L1 SYT4 HAPSTR2 CD1C GGACT RNASEH2C SERTM2 TRPM1 PALMD KCNK2 PGR RGPD4 ALOX15B IRX1 ETNPPL PCDHB6
NEUROD2 RBM4B OPN1SW PAX3 RNF17 PIP TMPRSS4 ITPRID1 RPE65 LCN10 CACNG3 AARS2 MASP2 OR52A5 CAMLG SLC26A9 LMLN TMEM255A ACTN1 UPK3A FAM167A DEFB109B OR8D4 HDGF PLSCR5
C20orf202 TMPRSS13 SCARF2 ZNF205 GABRA6 MC1R GPR55 PCDHA1 LDLRAD2 SPDYE11 TMEM272 GPR85 CAPSL SQOR PODXL2 MMP12 GET1 FOSB CHRNG SPRN MS4A13 GRXCR2 FAM186A DNAJB7 NUTM2D
DIRAS3 GLRA3 GPR20 CATSPER3 SLC25A41 SLC22A9 IBSP SVEP1 DAW1 INTU NEUROG3 NUDCD2 PRRT1B BTNL9 GOLGA8R ACE2 KCNJ11 HLA-DQB1 ANGEL1 ATP6V0A2 MSMP CCNB1IP1 SRGN FMO3 KCNS2
IL2RA FAM228A NXPH3 SLC5A1 MAGED4 ZBTB42 INSM1 C1orf232 GAD2 NBPF10 SSC5D TMEM235 FBXL22 NPM3 BHLHA15 PKNOX2 TEKT5 MBOAT4 CHRNA4 NACA2 LINC02798 PRSS54 AUNIP TDRD7 MOS
PNLIPRP3 IFT88 NR1I3 ALDH3B1 BIN2 SPRR2F APOD TNFRSF11B PLA2G1B DNAJC19 LCN12 SPINK14 FCER1G DES SH3TC2 TH SPMIP10 COL8A2 LCT PDCD1LG2 SPEF1 FRG2C NPIPB8 TRIM72 LRRC71
CD86 DIO1 SACK1F TMEM151A SERPINA5
